Organism: Mus musculus
Source: Enrichr library SysMyo Muscle Gene Sets
Set type: genes differentially expressed in disease samples or models against controls
Resource: http://sys-myo.rhcloud.com/

Up-regulated or higher (176):
Musk, Ripply3, Clptm1l, Arpp21, Med15, Lmna, Chrnd, Slc6a9, Nhp2, Jun, Ebna1bp2, Ugcg, Tubb5, Psmd14, Ppp1r27, Tnfrsf1a, Ssu72, Pdpn, Htatip2, Pcbp1, Gm4204, Junb, Pir, Rnh1, Tubb2a,
Timp1, Cd68, Ctps1, Hsph1, Zfp593os, Derl1, Chrna1, Rpl13a, Stbd1, Sfrp2, 2900079G21Rik, Gabarapl1, 5730419F03Rik, Orm1, Tlr4, Dpp3, Efhd2, Cyb5r3, Tspo, Tspan4, Prr32, Eif3d, Mknk2, Psmb1, Scx,
Xbp1, Serpinb1a, Maged1, Magohb, Abracl, Psmd8, Pum3, Ahnak2, Eda2r, Spg21, Psmd4, Lrrc59, Tmem205, Nt5c, Gpnmb, Col19a1, Atp6ap2, Lgals3, Ift43, Txn1, Dcps, Atp6v1a, Psmd1, Napb, Prmt1,
Atp13a3, Nfkb2, Myc, Orm2, Abcc8, Sh3bp2, Tgif1, Gdf5, Ddt, Vars1, Gadd45a, Rexo2, Hsp25-ps1, Runx1, Cdkn1a, Pvr, Cst6, Arhgdig, Gm9794, Ppp1r15a, Zfp593, A930003A15Rik, Panx1, Gnl3, Nrcam,
Sqstm1, Sln, Bhlhb9, Blnk, Bola2, Faap20, Cd151, Nceh1, S100a8, Fbxo32, Psma2, Hdac4, Jpt1, Ttc9, Ubxn4, Myog, Lsm6, Cebpa, Psat1, Smim11, Sgms1, Rgs11, Tekt1, Slc15a4, Ankrd10,
DUSP13, Akip1, Cstb, Hmox1, Bax, Npr3, Psmc2, Hgs, Psmb4, Psmd11, Tubb6, Cct3, Psmc4, Cacng1, Castor2, Pgd, Ampd3, Lgmn, Cox19, Lcn2, Psma1, Prrx2, Mtch1, Atoh8, Ppp4c,
Cd82, Krt8, Cpne2, Cks1b, Dcun1d4, Eif4ebp1, Peg3, Rpl26, Serinc2, Anxa4, Ptgfrn, Pmepa1, Myf6, Tlr2, Ankrd1, Phka2, Rnaseh2b, Bmp2k, Slc2a1, Hspb8, Rhoc, Cyb561d2, Elovl1, Emc3, Ctsl,
Krt18

Gene list: MGS899 Murine age6wk TA Runx1 KO denervated v WT GSE4411
Study: GSE4411
